Organism: Homo sapiens
Source: Harmonizome dataset LINCS L1000 CMAP Signatures of Differentially Expressed Genes for Small Molecules
Set type: small molecule perturbation
Association: gene-small molecule associations by differential expression of gene following small molecule perturbation
Measurement: gene expression by L1000 assay

Increased expression (87):
PBLD, SOX4, GOLGA8H, ERBB2, MAF, TPSAB1, HES1, SELENOP, ERBB3, SPATA20, DDX17, CCDC92, AUTS2, REG1A, KCNMA1, CFD, NIPSNAP1, IPO13, SI, TFF1, NDRG1, SCD, GRN, GOLGA8B, GHR,
CXCL14, PDZK1IP1, PDGFRL, YPEL5, QPRT, ADH1C, RNASE1, ATP9A, RETREG1, AZU1, ACSF2, MVP, SPINK1, MAGED1, ANXA4, SCGB2A1, ITM2C, TST, GAB2, TOX3, FOLH1, SPINT2, FOLR1, MAOA, GOLGA8A,
ABCG1, NEFL, MFAP5, SLC7A8, TPSB2, SESN1, SST, SNCA, ADD3, CYFIP2, PCK1, BLNK, PLA2G2A, HMGCS2, TCF4, FOXO4, GLS, KRT20, UCP2, BASP1, CST3, CTSG, JCHAIN, F13A1, CPT1A,
SH3BGRL, RABAC1, MYLK, HPGD, CPA3, 1060P11.3, CELF2, BECN1, MME, CLCA1, AMACR, ISG15

Decreased expression (50):
ADAM9 ADM ALDH1A3 AMD1 ANXA2 ANXA2P2 APOA2 BIRC5 CCNA2 CDC25A CDK1 CENPU COL1A2 COL3A1 COL5A1 CRIP2 DKK1 DUSP5 EGR2 EIF5A EMP1 ENO1 FABP5 FOSL1 GAL
HMGB2 HPRT1 IER3 INPP1 LYPLA1 MYBL1 NES NOLC1 NPY1R PAICS PDE4B PHLDA1 PNP POLE2 PRC1 PTGS2 RTN1 SLC16A3 TF TM4SF1 TMEM158 TNFRSF12A UBE2S UPP1 WEE1

Set: BRD-K41895714_AS-605240_HT29_24_h_3.33_um
